PPARG knockdown 96h MCF7
Homo sapiens, Enrichr library L1000 Kinase and GPCR Perturbations

Set type: genes differentially expressed after knockdown, knockout, mutation or overexpression of the named gene
Resource: https://clue.io/

Up-regulated or higher (300):
OSGIN2, MAP3K13, RPL13A, DHX38, SCN11A, GPC1, SRR, VPS53, CNN1, ZKSCAN5, HOXA7, SPATA6L, NIPAL3, ZNF674, CACNA1G, TLL1, PLSCR2, GPR135, PCDHA6, HR44, ACTL7B, ASCL2, EIF3M, GNGT1, BTRC,
SRC, GPR85, IFT38, LOC647070, SLC4A7, LALBA, NPY4R, AMELX, ZC3H7B, KCNK13, INSL6, RAB6A, TRIO, GLRA3, RASAL2, AAK1, APOBEC3C, ACR, KLHL11, EEF1B2, ST8SIA2, GARNL3, UNC45A, ZNF355P, BRDT,
UBQLN3, CCDC82, AP4E1, KDM4D, AGBL3, OR7A17, FBXO4, C14ORF56, ALMS1, PLEKHM1, NOX3, NPHP1, LINC00588, HCRT, DKFZP434C153, RAVER2, PRKN, ZNF407, DYRK1B, ITGB1, OR10C1, TAS2R3, MORC1, PCDHGA11, GRIA1,
RYR2, SLC35E1, GRIN2C, LOC100507164, MAP2K7, TAT, HUWE1, LLPH, FOXC2, SLC25A31, CNOT4, ZNF440, PKD2L2, MROH7, OR2F2, ST8SIA3, PREX2, SBNO1, ARSD, UST, SNTG2, TSBP1, PIK3CG, ADARB2, TMOD2,
SCARB1, PDPK1, GPER1, RBM34, SLC25A42, VPS50, BZW2, CELF1, GPATCH2L, RPL12, NAT9, CATSPERZ, TRMT9B, PCDHGA8, APEH, ZHX3, MR1, DNAAF1, LINC00837, SLC4A10, IFNA1, RAPSN, PDHA2, MIP, FAM224A,
HNRNPA3P1, LDHAL6B, OAS3, AMBRA1, IFT54, OR10H2, SRPK2, ZNF324, DNAL4, ANKS1B, H4C7, LOC51145, PMS2P2, PCDH11Y, RAD52, NEK1, TPT1, NBR2, ATF7IP, MYO7B, HS3ST3B1, AIPL1, MAU2, CCDC177, OR10J1,
RPS16, POFUT2, LOC100505960, GUCY2F, ZNF224, MEGF8, ESR2, ZBTB7C, TNP2, ZBTB33, SS18, RNF216, VHL, PITPNM3, SPRED2, ADGRV1, LOC100127886, EEA1, SLC25A6, LATS1, OR3A1, ZNF221, RARS2, KLK15, RS1,
NAA40, KCNAB3, IGF2R, CTAGE11P, RUFY3, PDE6C, RPL17, KIR2DL1, CDH20, POLR2A, MAP2K5, MRPS22, OR7E87P, MCF2, SMG7-AS1, USP5, TEX15, SCAND2P, ODF1, MTRF1L, PCDHB8, SYNE1, CSNK1G1, REL, PYHIN1,
MEF2D, LOC389906, RPL29, ZNF460, MAP1A, FN3K, TEP1, GSG1, POU3F3, SRD5A3, RPL3, PDE6B, TDG, BEGAIN, PTPRJ, GPR75, OR7C1, FRMPD4, RBM26, PCDHA9, ATXN3L, SHCBP1L, OR2J3, TMLHE, PLA2R1,
RRN3P1, PSME3IP1, ZNF780B, RGS12, TNP1, MTMR7, ERC1, GUCA1A, IFNA8, CYLC2, ADRA1A, PIWIL1, GRK4, HBB, HES2, CMA1, CCT8L2, RPL10, FAM13C, LOC100134713, CAMK4, VWA7, NFATC4, S1PR5, METTL2B,
TECTA, RASSF8, PPP3CA, ELAC1, OR2J2, CCIN, TRPC5, LOC729164, DDX4, CASP3, H2BC17, NPY2R, SPO11, ZNF136, LGALS13, OBP2A, ATN1, RBMXL2, NPPC, ZNF3, PPIP5K1, IRGC, NF2, RFX1, SSTR1,
SIRT4, ANKRD7, CDK13, MCF2L2, CYP2U1, ZNF80, NDUFAF7, TEX12, CHAT, CHRNB4, RPL31, AANAT, CYSLTR1, PCDHB17P, GOSR2, TCP11, KCNA1, A4GNT, CCDC91, ZNF44, ASIC3, CERNA1, RPS6, FCGR1A, ELOA2

Down-regulated or lower (300):
SYT5, CABP5, MAPK1IP1L, ARID4B, KSR1, SLC22A13, ANK1, IL17RC, NPHP4, GTF2E1, KRT18, OGFR, NEU3, LOC100128640, ZFR2, SUMO3, ADAMTSL4, IL1RAPL2, EPHA3, S100A5, GRIP2, TAS2R9, RPS3A, GPR21, MT1X,
SEMA6B, PRDM9, ZDHHC6, PRODH2, RDH8, AASS, IL25, TSHB, HYDIN, GML, GPR50, DIPK2B, XCR1, SSR1, MYO15A, CNP, L3MBTL1, MEPE, GSTT4, MAPK11, ERP44, SLC5A2, PRO2012, TAAR2, HIVEP3,
TRNAU1AP, GDAP2, ZNF550, LOC100129250, INSRR, SPN, LCOR, FABP2, CACNG5, DGCR5, TRAV8-3, PRY, ZNF444, OR1D2, TIMELESS, TAF4, ZNF154, HCG9, TUBA8, RSRC2, GHRHR, LPAL2, GNRHR, CEACAM4, KRT32,
HMGB1, F2RL3, PNLIPRP1, SLC7A10, TFIP11, SLC25A30, HCRTR1, HECW1, DENND6B, FAM110D, ADAMTS7, BRME1, HTR3B, SLC19A4P, TCL6, FANCC, KRT8, SIRT5, ATP11A, GAGE1, EIF3E, TMEM212, TRAIP, SCNN1D, DNAJA4,
GLP1R, NHLH1, CTLA4, LOC145678, MAPK9, DLG4, C13ORF41, SNX4, POLR3K, SGCD, FOXP3, MASP1, GTPBP10, SMIM2, ICMT, TRIM48, ALX3, NTN1, INHBC, MT4, ATMIN, DNAAF5, SPDEF, SIRPB1, LOC100130331,
PSD, ALG5, GPRIN2, TACR1, NOX5, CEP63, ECH1, AMOT, MYO3A, MYL10, PCNX2, HCFC1, CSHL1, KDELR3, ZNF821, RPL34, CTCF, ZFP64, RTEL1, RGSL1, SCT, TCP10L, C3orf36, HHLA1, LOC730227,
GJB1, EPB41L4B, BOK, PMCH, GCA, CHD5, GPX5, CELF3, ZMYM6, TBX6, LOC100287483, ATP1B4, KIF11, ZBP1, PCDHA10, CHRNA6, S100A13, SLC68A1, TMEM94, UBE2D1, EFR3B, FBXO40, OR12D2, PCDHB1, GJB4,
CHD2, HAX1, CMKLR1, OR7C2, GPR12, CLSTN1, SMR3A, CHRNE, CEP97, RPN1, RRH, KCNJ5, OR5I1, HTN1, TNFRSF4, CENPO, MVK, MYL7, BFSP1, DCLK2, IFNA4, BUB1, HTATSF1, AOC2, NDUFAF5,
ASCL3, NOL9, DLL3, CCDC30, GCNT4, ID2B, KLF15, TAS2R7, CLTB, CRYBA4, MXD3, ACKR2, TEX13B, PLAC4, FMO6P, ADAM20, VIPR2, KCNK10, GAS8-AS1, TRBC2, WDR62, HAUS5, TRIM10, MRPS16, LINC00652,
IGLV6-57, CEP41, CACNG1, C2CD5, GGTLC2, IFNA14, CXCR6, CD5, MYL3, ASIC2, SPIN2A, CFAP410, PPP1R3A, OCEL1, WDHD1, GH2, IL9R, COA7, PHLDB1, AOC4P, XIST, LRRC20, PLK1, CGGBP1, DIO3,
MKRN7P, E2F1, C2CD2L, FAM153A, RPS7, CORO7, PRKACG, FOXN1, TNR, BAG4, DLGAP2, DNAJB12, MYOG, KRT38, DNASE2B, LMTK1, CHMP4A, TEDC2, CCZ1, ZNF446, REG1CP, BRD7P3, THRB, ATG10, GTPBP1,
PDGFB, CNGB1, TUT1, UNC5C, CCDC33, CEMP1, LARP4, ADAMTS12, MLXIPL, OR2S2, ZKSCAN3, IFNA10, IL10, YIF1B, GOLGA8G, ZNF507, HCRTR2, COPB2, IMPG2, SETD1A, AVP, ATG2B, ST7L, E2F4, NMRK2
